Set: FLT3.NTRK1 MUC.CP003 MCF7 6H:BRD-K23192422-001-01-1:10
Species: Homo sapiens
Database: KEA3, L1000FWD kinase drug targets library
Content: genes that change under drugs that target the kinase (L1000)

Genes (454):
BTG1, FKBP1B, TRAPPC6A, FABP4, PCSK1, S100A2, CYB5R2, SERPINB3, SLC1A1, ST6GAL1, PER1, PLD3, PSMD11, ITM2B, GULP1, HMGCS1, FBN1, SASH1, RPP38, H2AC6, COPG1, THBS2, PLPPR1, CD44, SRSF7,
EPS8, SFRP1, PRSS2, IFI6, SST, CPM, FABP1, BTBD3, C5AR1, TIMP3, DPYSL3, IL32, RNF146, PKP2, TXNIP, AQP3, COLEC12, GABBR2, YAF2, CNOT4, EFHD1, MLANA, OBSL1, BRIP1, TANK,
GSTM3, QPCT, PTGDS, CEBPA, TXNL4B, PRPF18, FBXO11, CDC25A, NEFH, CCNL2, PLCB1, SH3BGRL, ASPM, LOX, CCNA2, SCG5, SIDT2, RGS1, GPSM2, NONO, H2BC21, AP3D1, RHCG, POLE2, WWP1,
KRT6A, PLK4, TSPAN8, GBP1, ASXL2, PTER, SORBS2, SPON1, RPS4Y1, ATP5F1D, CAMP, KAT6B, PLK1, TPD52, CSTA, H2BC12L, CD74, ACKR3, REG3A, WNT5A, THBS1, MPHOSPH6, SLC20A1, RXRA, PTGS1,
SERPINA3, CXCL1, RBP1, APLP2, COL5A2, CAV2, PDIA3, ME2, FGF13, KRT13, RNASE1, ZDHHC6, WDR45, GMPR, SYNCRIP, COL11A1, GCLM, CLIC5, H2BC12, RABAC1, PPP1R3C, RRAS2, S100P, ANK3, SMAGP,
HSP90B1, EGR2, PEG3, NBL1, TNFRSF14, IFITM1, RAP2B, LGALS1, ADO, CBR3, SRSF2, EPYC, XIST, MAP7, CFB, MGP, CD93, AURKA, DNAJB4, CCDC47, AEBP1, CLCA2, RGS19, KRT5, TLK2,
MAGEA12, LRRC17, HLA-DQA1, TGIF1, SEMA3C, PNPLA6, UBE2S, NQO1, BCL11A, CCNF, ADGRA3, GREB1, BST2, POLR2I, HMOX1, ALDH3A1, CX3CR1, ST18, ISG15, SLPI, H1-2, ARHGAP12, LAT2, SLC2A3, COMP,
TUBB2B, PVALB, SPINK5, GEM, COL1A1, RND3, BEX1, H3-3B, UBA6, TFAP2A, METRN, CHI3L1, TP53BP2, MAGED1, PAX6, SLC4A1, NSG1, SPATA20, KYNU, EIF1AY, DEPTOR, SCGB2A1, ZNF292, TPP1, UCHL1,
HDLBP, INSM1, SKIC3, RUFY3, DKK1, ASPN, MAPK6, GMDS, B4GALT5, GDI2, TSC2, MSH6, SKIC2, COL10A1, TIPARP, EPB41L3, AQP9, NFYA, SCNN1A, GJA1, HSPA1A, IGFBP3, WARS1, ITGAM, NDUFS8,
FLG, P4HTM, LARP4B, BTN3A2, ZFPM2, ACADVL, FKBP11, PCK1, SPINK1, MAF, LAMB1, NDUFV1, SPC25, ZHX2, DCLRE1C, BLM, H3C10, MCM10, H2BC4, EPB41L4B, PLEKHB1, CDC123, SORT1, KIF18A, ESR1,
DKK3, ELAPOR1, HSPA14, DCN, AKR1C2, DSG3, ACOT7, CD58, FOSL2, PTPRN2, HMMR, LAMB2, SQSTM1, CAVIN1, TBP, H2BC7, SUCLG2, COIL, HOXC10, TFF1, AKR7A3, CA2, LRRC15, POLR2E, IDH3G,
TFF3, TCF7L2, ELK3, BTG2, SLC16A7, RAP2A, TGFA, AOC1, MAST2, TRAF4, TWIST1, MFAP5, ACACB, CSRP2, PLA2G2A, SFPQ, KIF14, DDOST, FLNA, ASF1A, GPX3, MED13, NEAT1, CHGA, PDCD4,
AGR2, MAGEA6, IDS, TIE1, DNAJB1, AKR1C3, SMURF2, HSD17B1, GPR183, AHCYL1, ACAA2, EMP2, ERG, PHIP, TXN, LGALS3BP, KRT4, MLEC, TAGLN, PDE4DIP, CD36, H2BC5, TACSTD2, ACP6, ADIPOQ,
ASPH, PKIA, PDP1, KRT6B, SERTAD2, DDX3Y, SLC39A6, AKR7A2, ATP1B3, CENPE, LBR, JADE2, MACROH2A1, PTX3, BPGM, SYNE3, NOL11, PDE4B, GABPB1, GTF2F1, SPRR1A, FOSL1, BHLHE41, SPRR1B, SCG2,
MNAT1, TRAPPC3, SEPHS1, KRT7, SSR3, ABLIM1, KRT15, MAN2C1, SFRP4, GABRE, CCNE2, ZMYND11, MXRA5, S100A7, MAPRE1, MEF2A, RPS11, TBX2, LMO2, NET1, PNKP, FLRT2, G0S2, CHN2, NCOA3,
HHEX, CA12, NLGN4X, SRSF3, GPRC5A, SPRR3, CDK1, HOXB2, FAM50A, CDH17, LGR4, TYR, FIS1, PLXNC1, ERAP1, KATNA1, PLCB4, OLFM4, PRAME, PRDX4, EXOSC9, THY1, PLTP, NDP, NUPR1,
MAGED2, TYRP1, H2AX, GAS1, CCDC92, LY75, SEMA3B, GSN, NKX3-1, EIF5, PEG10, KMO, SCAF4, MKI67, SCRG1, CLU, PLPP3, PDLIM1, COL3A1, AKR1B10, LIMCH1, IDI1, MET, NIBAN1, CLDN3,
TXNRD1, PRKAR2B, TREM1, SPP1, TFPI, FBLN1, MRPL18, AREG, H4C3, SLC38A1, DNAJC10, TMPRSS3, UGT2B17, WSB1, MAGEA3, TEX10, AKR1C1, DUSP3, EIF4E, JPT1, NOSIP, CRLF3, SFN, WFDC2, NID2,
ATAD2, COMT, PMEL, DCT
